# Gemfibrozil_SW 900

Organism: Homo sapiens
Source: Harmonizome dataset Tahoe Therapeutics Tahoe 100M Perturbation Atlas
Set type: drug perturbation
Association: gene-drug perturbation associations by differential expression of gene following drug perturbation
Measurement: gene expression by RNA-seq

Gemfibrozil perturbation in SW 900 cell line (Tahoe Therapeutics)

Increased expression (100):
- HSPA5 (heat shock protein family A (Hsp70) member 5)
- CRIM1 (cysteine rich transmembrane BMP regulator 1)
- CXCL8 (C-X-C motif chemokine ligand 8)
- APLP2 (amyloid beta precursor like protein 2)
- HIVEP2 (HIVEP zinc finger 2)
- VEGFA (vascular endothelial growth factor A)
- GBE1 (1,4-alpha-glucan branching enzyme 1)
- ZSWIM6 (zinc finger SWIM-type containing 6)
- PPP1R15A (protein phosphatase 1 regulatory subunit 15A)
- INTS6 (integrator complex subunit 6)
- CANX (calnexin)
- HSP90AB1 (heat shock protein 90 alpha family class B member 1)
- HSP90B1 (heat shock protein 90 beta family member 1)
- FNDC3B (fibronectin type III domain containing 3B)
- AKAP12 (A-kinase anchoring protein 12)
- CTBP2 (C-terminal binding protein 2)
- PLOD2 (procollagen-lysine,2-oxoglutarate 5-dioxygenase 2)
- UBR5 (ubiquitin protein ligase E3 component n-recognin 5)
- MAP4K4 (mitogen-activated protein kinase kinase kinase kinase 4)
- ABL2 (ABL proto-oncogene 2, non-receptor tyrosine kinase)
- PICALM (phosphatidylinositol binding clathrin assembly protein)
- RNF145 (ring finger protein 145)
- PTK2 (protein tyrosine kinase 2)
- MBNL1 (muscleblind like splicing regulator 1)
- FNDC3A (fibronectin type III domain containing 3A)
- TRIO (trio Rho guanine nucleotide exchange factor)
- EXT1 (exostosin glycosyltransferase 1)
- ATP2B1 (ATPase plasma membrane Ca2+ transporting 1)
- OGA (O-GlcNAcase)
- SHB (SH2 domain containing adaptor protein B)
- SMAD3 (SMAD family member 3)
- TIPARP (TCDD inducible poly(ADP-ribose) polymerase)
- NEDD4L (NEDD4 like E3 ubiquitin protein ligase)
- NPM1 (nucleophosmin 1)
- DSCAM (DS cell adhesion molecule)
- NPAS2 (neuronal PAS domain protein 2)
- PDLIM5 (PDZ and LIM domain 5)
- CD55 (CD55 molecule (Cromer blood group))
- GFPT1 (glutamine--fructose-6-phosphate transaminase 1)
- NEK7 (NIMA related kinase 7)
- DNAJC3 (DnaJ heat shock protein family (Hsp40) member C3)
- YAP1 (Yes1 associated transcriptional regulator)
- CUL3 (cullin 3)
- ELL2 (elongation factor for RNA polymerase II 2)
- SPTBN1 (spectrin beta, non-erythrocytic 1)
- TBC1D8 (TBC1 domain family member 8)
- HERC4 (HECT and RLD domain containing E3 ubiquitin protein ligase 4)
- ZNF638 (zinc finger protein 638)
- MACF1 (microtubule actin crosslinking factor 1)
- SUCO (SUN domain containing ossification factor)
- SPAG9 (sperm associated antigen 9)
- FMNL2 (formin like 2)
- CSNK1A1 (casein kinase 1 alpha 1)
- FAM13A (family with sequence similarity 13 member A)
- HELZ (helicase with zinc finger)
- CNOT1 (CCR4-NOT transcription complex subunit 1)
- SIRT1 (sirtuin 1)
- HYCC1 (hyccin PI4KA lipid kinase complex subunit 1)
- SEPTIN9 (septin 9)
- DYRK1A (dual specificity tyrosine phosphorylation regulated kinase 1A)
- AKAP13 (A-kinase anchoring protein 13)
- NR3C1 (nuclear receptor subfamily 3 group C member 1)
- SOD2 (superoxide dismutase 2)
- AFDN (afadin, adherens junction formation factor)
- PDIA4 (protein disulfide isomerase family A member 4)
- MKLN1 (muskelin 1)
- ANKRD36 (ankyrin repeat domain 36)
- HNRNPU (heterogeneous nuclear ribonucleoprotein U)
- ERBIN (erbb2 interacting protein)
- FERMT2 (FERM domain containing kindlin 2)
- PAPOLA (poly(A) polymerase alpha)
- KCNMA1 (potassium calcium-activated channel subfamily M alpha 1)
- ANKRD28 (ankyrin repeat domain 28)
- NUMB (NUMB endocytic adaptor protein)
- PSME4 (proteasome activator subunit 4)
- PPP1CB (protein phosphatase 1 catalytic subunit beta)
- CDC73 (cell division cycle 73)
- TRA2A (transformer 2 alpha homolog)
- ARIH1 (ariadne RBR E3 ubiquitin protein ligase 1)
- COG6 (component of oligomeric golgi complex 6)
- USP9X (ubiquitin specific peptidase 9 X-linked)
- TTC3 (tetratricopeptide repeat domain 3)
- SIK3 (SIK family kinase 3)
- GLS2 (glutaminase 2)
- YTHDC1 (YTH N6-methyladenosine RNA binding protein C1)
- FAT1 (FAT atypical cadherin 1)
- CPEB2 (cytoplasmic polyadenylation element binding protein 2)
- WWTR1 (WW domain containing transcription regulator 1)
- BIRC6 (baculoviral IAP repeat containing 6)
- NPTN (neuroplastin)
- LAMC1 (laminin subunit gamma 1)
- SEL1L (SEL1L adaptor subunit of SYVN1 ubiquitin ligase)
- FBXW11 (F-box and WD repeat domain containing 11)
- EPS8 (EGFR pathway substrate 8, signaling adaptor)
- HILPDA (hypoxia inducible lipid droplet associated)
- HSPA8 (heat shock protein family A (Hsp70) member 8)
- NRIP1 (nuclear receptor interacting protein 1)
- CORO1C (coronin 1C)
- SLC38A2 (solute carrier family 38 member 2)
- RBM39 (RNA binding motif protein 39)

Decreased expression (100):
CYP1B1, GAPDH, FN1, NRG1, TMSB10, IFI27, S100A6, MT2A, PTGS2, HLA-B, PTMA, SQSTM1, VIM, FTL, RPL35A, TMSB4X, OSMR, TMEM156, HMGA2, RPS6, SYT1, SOX4, ETV1, ACTG1, NUCKS1,
RPS21, IFI16, HSP90AA1, LOC102724023, RPLP1, STAT1, B2M, EIF1, TPT1, EGR1, HMGA1, LMNA, LY6E, ZC3HAV1, EFNA5, KLHL5, IFI6, MKI67, MAP1B, RPS19, POTEF, ITGA1, ZFP36L1, ZMYND8, RPL9,
RPLP0, MX2, SCD, S100A9, RPL34, CTSD, ZBTB20, PLIN2, RPL37A, KPNB1, RPS24, RPL11, S100A10, RPS8, HLA-A, PHLDA1, RPS16, TPI1, RPL31, ASPH, PRRC2C, CENPF, DPYD, GLIS3, TFPI2,
RPL26, FOXP1, HIF1A, EIF2AK2, RPL23, CD63, RPLP2, IRF2BP2, IFITM1, RPS25, RPL19, FAF2, RPL12, LOC112694756, TAS2R14, SERF2, RPL38, ETV6, LGALS1, TIMP1, UQCRB, ARPC2, H3-3B, DNAH5, RPL8
